Organism: Mus musculus
Source: Enrichr library RNAseq Automatic GEO Signatures Mouse
Set type: genes differentially expressed between conditions of a GEO RNA-seq study

Up-regulated or higher (250):
2310022B05Rik Dcc Abi3bp Ablim1 AC149090.1 Acta1 Acta2 Actg2 Acvr2a Acvrl1 Adamts10 Adamtsl2 Agtr2 Alad Alkal1 Ang Ankrd1 Ap1s2 Arsb Arsk Aspn Atp2b4 Avpr1a Baiap2l1 BC022687
Cacna1a Cacna1g Cacng7 Cap2 Ccdc80 Ccn4 Ccna2 Ccng2 Cdc42ep3 Cdh3 Cdkn1b Ckap2 Clec11a Cnn1 Col11a1 Col12a1 Col4a1 Col4a2 Col8a2 Coro2b Cpe Crip1 Crmp1 Cryab Csrp1
Cthrc1 Ctla2a Ctnna2 Ctsc Cxxc1 Cyb5r4 Ddit4l Deptor Dglucy Dmrt2 Dstn Dysf Dzip1 Eif2s3x Eif3e Eno3 Esyt1 Eya1 Ezh2 F2rl1 F3 Fat4 Fbln5 Fbxo32 Fgd3
Fhl1 Fhl2 Fmod Fos Foxc1 Foxc2 Fzd5 Gadd45g Galnt17 Galnt18 Gas1 Gas6 Gm10182 Gm15459 Gm2427 Gm26992 Gm5898 Gm6166 Gm6969 Gm8203 Gm8615 Gmds Gtse1 H1f0 H1f2
H2bc4 Hdac1-ps Hes1 Heyl Hmgb1 Hmgn2-ps Hoxb9 Hoxc8 Hs6st1 Hspb1 Htr2a Idi1 Ift27 Igfbp3 Igfbp5 Igfbp6 Irx1 Irx2 Itga8 Jag1 Jph2 Kcne4 Kcnip1 Kdm5c Kdm6a
Khdrbs3 Kif26b Lama5 Ldb2 Limch1 Lmod1 Lonrf1 Maged2 Map3k7cl Marcks Mcam Hgf Mettl23 Mid2 Mplkip Msi2 Mtss1 Mtss2 Mx1 Mxd4 Myh11 Myl12b Myl9 Myo7a Nacad
Nes Nexn Nfia Nhsl2 Nova1 Nr4a1 Nrk Nsdhl Ntn4 Nuak1 Ogn Or51e2 Pawr Pbdc1 Pcbp2 Pclaf Pde2a Pde4b Pdlim1 Peg10 Peg3 Phldb2 Pi15 Pik3r3 Pitpnm2
Pkp2 Plekha2 Plpp1 Pls3 Ccn3 Plxna4 Plxnb1 Pnrc2 Pop1 Postn Ppp1r3c Prkar2b Prkg1 Prss23 Ptn Ptp4a1 Ptprz1 Pwwp3b Rab3c Rb1cc1 Rbp1 Rbpms2 Reep3 Rerg Rflnb
Rhobtb3 Rnf128 Rnf150 Rpl29 Rpl3 Rps7-ps3 Rtn4rl1 S1pr3 Samd4 Scg2 Sema6a Septin11 Serinc2 Serpine1 Serpine2 Siglecg Slc6a17 Soat2 Sorbs1 Sorbs2 Sox4 Spata13 Sprr2k Sspn Sulf1
Tagln Tcea1-ps1 Tdg Tdrkh Tgfb2 Timp3 Tma7 Tmem119 Tob2 Tox Tpm1 Tpm4 Tspan2 Tuba1a Tuba1b Tuba1c Tubb3 Ube2ql1 Unc5a Unc5b Vcl Zdhhc2 Zfp367 Zfp738 Zfp874a

Down-regulated or lower (250):
Grem1, AW551984, Efemp1, Gch1, Igsf10, Megf6, Il18rap, Il1rl1, Dpp7, Cbr1, Heph, Gpc3, Anxa8, Slc9a9, Dyrk1a, Gpnmb, Sema3d, Grk5, C1qtnf2, Tnfaip2, Eif2s3y, Gm13841, Slc4a8, Ly6e, Tbc1d13,
Apobec3, Ahnak2, C3, Fez1, Crabp2, Nceh1, Tulp4, Gla, Arl4c, Gm3883, Ddx3y, Sdk1, Plpp3, Ly6c2, Tlr2, Tpbg, Lum, Synj2, Fmo2, Pde3b, Npc1, Slc30a4, Stk10, Pkd1l1, Pcolce2,
Mrc2, Oaf, Pam, Cd55, Itpr3, Jam2, Smoc2, Cbx6, Armh4, Capn11, Havcr2, Vps26c, Spp1, Ccl2, Errfi1, Cryzl1, Adam22, Urb1, Sema3a, Antxr2, Iqgap2, Ermp1, Dnm1, Igfbp4, Ctsl,
Cav1, Rbpj, Capn6, Plau, Tiam2, Rassf2, Miga1, Ntn1, Gm11868, Uty, Ptgs1, Angpt1, Gm14150, Igf2, Kitl, Adh7, Gabpa, Prrt4, Prrg3, Arid1b, Ace, Cbx3-ps7, Atp5pf, Dpysl3, Tnfrsf23,
Tgfbr3, Tent2-ps1, Synj1, Mrps6, Ank3, C2, Plxdc1, Serpinb9b, Scaf8, Slc20a1, Itgbl1, Ttc3, Xdh, Masp1, Cxcl1, Dkk3, Arhgap20, Ccl11, Il6st, Rpl3-ps1, Ets2, Alcam, Icam1, Eps8, Slc38a6,
Cdh13, Snx9, Col8a1, S100a4, Slc16a1, Gbp2b, Mt2, Tgfbi, Tril, Flrt2, Prnp, Bmper, Clec3b, Adamts15, Tenm4, Cbr3, Mcc, Gm5900, Hmga2, Dclk1, Slc7a11, Adamtsl3, Slc5a3, Ifnar2, Cd34,
Gnpda1, Ltn1, Tlcd2, Pdpn, Slc16a2, Mpp7, Ctxnd1, Tmem140, Steap4, Chrna1, Fgfr1, Mme, Ugt1a7c, Dkk2, Ptges, Steap3, Sgip1, Ifngr2, Qpct, Adamts1, App, Slc6a8, Rps6ka2, Mmp19, Bckdhb,
Has2, Gm8210, Serpinb1a, Kcnj15, Ccl8, Kdm5d, Slfn5, Pros1, Lamb1, Gda, Atp5po, Raet1d, Plod1, Timp2, Tmem181b-ps, Usp16, Ccbe1, Mmp3, Col3a1, Tiam1, Rpl34-ps1, Cpxm1, Il13ra1, Scara3, Add3,
Ctdsp2-ps, Nid1, Rpl39l, Cxcl5, Hmgn1, Noct, Adcyap1r1, Cxcl12, Gart, Ca8, F2r, Timp1, Sfrp2, Apol10b, Tbc1d2b, Gm2163, Cldn1, Dusp4, Mgam, Ugt1a6a, Anpep, Mmp2, Itm2a, Hmgn2, Cct8,
Hspa8, Pcdhac2, Nptxr, Scara5, Uggt2, Gm10709, Lama2, Alx3, Tmem154, Myo1e, Ifnar1, Ctsk, Aebp1, Ezr, Itsn1, Sqor, Emilin2, Rps26-ps1, Mmp13, Cd59a, Gsta4, Pcdhgb6, Hmcn1, Lrrn4cl, Fbn1

Gene list: Questioned Validity Gedds Ds GSE64840 1
Study: GSE64840
